Gene set: YES1 knockdown 96h HT29
Species: Homo sapiens
Database: Enrichr library L1000 Kinase and GPCR Perturbations
Set type: genes differentially expressed after knockdown, knockout, mutation or overexpression of the named gene
Resource: https://clue.io/

Up-regulated or higher (300):
NR3C1, TMOD2, CHMP5, BAIAP2L2, LRRC8D, EGR2, EAPP, TTTY2, EXOSC1, SRCAP, TSPAN2, DCUN1D1, SLC25A3, GJA9, SERINC1, HLA-DRB6, FCGR1A, IGSF9B, RPS13, CFAP74, ADH1A, PGGT1B, SMG7-AS1, HECW1, CDH7,
HRC, DGCR5, TPD52L2, OR2B6, KIAA0753, TTC1, SPP1, CHD1, POLI, TEX11, TMEM59L, CTCF, NOX3, PRR34, PSORS1C1, KRT37, PRODH, HSPA12A, STK24, CMKLR1, GRK2, ARHGAP28, COL1A1, MAP3K13, COLQ,
SLC16A8, MEFV, FGA, KDM6B, GADD45G, DGKI, NCR2, CYTH3, PNO1, TRIM14, TNXB, MAPK8IP3, TLR8, OVOL1, SSH3, TTC38, ERBB4, SQSTM1, FGF16, BTN3A1, CRYBG2, FLJ20712, MAGEA8, CASP2, ULK4,
SLC10A2, ZBTB7B, BTN2A2, FTSJ3, SQOR, PIK3R5, ERN1, TREML2, DUX4L8, GABRR1, PHKG1, UBIAD1, COL4A1, ALOXE3, HCRTR1, EFHC2, URB1, E2F2, CAMK4, MRPS7, GPATCH8, PDE7B, KLF15, GJC2, GUCY1B2,
ZNF460, C22orf31, CFAP43, RASSF7, ZNF304, USP2, SCAND2P, CYP1A1, PMFBP1, ITPKC, GRB10, ANO2, TACR3, TULP2, ITGB8, PRELP, TRIM15, RNPS1, SPDEF, PAX4, C2CD3, PRRG3, SMIM14, H3C12, ENTPD3,
PROP1, RAP1GAP, TESPA1, ZNF749, SLC12A4, GCC1, CRYAA, DOC2A, COL4A3, LMO4, H2AC25, GRIA3, SHFL, BECN1, SLC66A2, CDON, GPR15, PPP2R1A, KRTAP5-9, POM121L2, CNTN5, ATF1, LSM6, ULBP1, SPTBN5,
TWNK, CD5, MAPKAPK5-AS1, CHML, HSPA6, PEX16, SIGLEC7, SLC25A46, KLK15, CD68, IFNB1, CRHR2, ATP4B, KCNN1, TSC22D3, MTERF3, USP9Y, GAS8-AS1, AIRE, RAB28, HSF4, PDGFA, TMEM94, KCNMA1, GRM2,
BICD1, RDH8, SERPINA3, CRHR1, HLCS, HCN4, TAAR5, YIPF4, IL3, COL19A1, RPS14, GJD2, PCID2, H4C4, COX10, SCLY, RSRC2, DNAJC4, IFT27, EPB41L4A, SMG8, ITGB4, ENTPD6, RPL39L, KIF1A,
UBR7, MILR1, EHF, OMG, TRIP11, FSHB, BMP10, HDLBP, CEBPA, OR7A5, ERBB3, SOX11, OR7E19P, PTPN9, ZKSCAN5, SALL2, RPS3A, TF, THRA, TPGS2, KCNJ4, PROC, CDKL5, METTL25B, PECR,
INTS3, ZZEF1, FEZF2, LOC100130741, IRGC, TTTY15, BTC, KCTD2, C2CD2, ACR, RBMX2, MTERF1, MAP9, NSUN7, PDIA2, MAPK8, BAP1, CD22, TUT7, DOCK6, SND1, KLK2, DHCR7, ONECUT2, CCDC40,
RPS6KA6, CAPN10, PHLDB1, SHC1, SIPA1, WDR55, PPIEL, SERPINC1, RRP12, LOC100093698, FOXI1, KCNB2, PLS1, TAPT1, WNT8B, GNG13, WNT6, RBFA, MTUS2, ALG12, HMGN2, COQ6, DCAF7, ATP2B3, NPDC1,
LAMB3, LIAS, TBC1D22A, E2F8, ZNF638, CPVL, EIF5A, TIGD6, CPT2, PDE3A, APOL5, AIF1, SPATA6L, ADRA1A, GPR85, VPS72, PRDX2, SNAPC3, ZBBX, IFIH1, ABL1, ABHD6, CACNA1F, CCDC33, PHF20

Down-regulated or lower (300):
CTSE, TNKS, MYT1L, DOCK10, LAMA1, EEF1A1, RPS4X, API5, LIMK2, EHHADH, PPIP5K2, KIR3DX1, RFNG, MIF, ELOVL1, MMRN1, TROAP, CCDC81, PCNA, ACTN1, CBARP, EIF5, COBLL1, PRDM16, PIGF,
MOSPD2, GRSF1, KATNB1, AGTR2, ZNF518A, NACA, STK10, KRT83, PITPNC1, ZNF222, RNMT, NUP88, COA1, TKTL1, GPR25, PIK3C3, PBLD, SHANK1, CAPN11, GBE1, NOP56, GOLGA8H, CCDC82, RPS20, ELP1,
COX11, PPT2, SZT2, KLK13, SLC25A30, XPO6, FXN, UBE2D2, SF3A3, AP5S1, CLDN5, NUP160, PPIA, ALDOA, PICALM, IFT122, DCLK2, ALDOAP2, ADRB3, KCNN4, ITPKB, KLHDC10, CDC20, N4BP2L1, GAN,
EEIG1, IPO4, SEC63, PPM1B, RPL30, BLCAP, NOL10, PCDHB1, QTGAL, CCDC25, DCTPP1, ALMS1, TFDP1, SLC16A6, RPL23A, ADRA1D, CDC25B, SUPT20H, BIRC5, PCBP3, DSTYK, ABO, TBX2, BSCL2, C8A,
ZNF654, DIP2C, ROPN1B, PDE6G, PCDHA5, PTH1R, POM121, AP1S2, RPL35A, HMGXB4, RAB23, SMARCE1, THOP1, GSPT1, POU3F4, GGA2, CSRP1, PSMD5, SLC24A1, TAOK2, INSRR, GPR176, THAP3, NEUROG1, GRN,
KIF2A, DENND2D, WIPF2, TOGARAM1, CCDC86, RPS24, SNAP91, DCTN1, SYNGR3, BTN2A3P, GNAS, STMN1, GSN-AS1, C2CD5, AGBL5, TREH, PLEKHH3, ZNF771, DCLRE1B, ERF, AMBN, PSTPIP2, LOC100287590, SGSM2, ENTPD2,
MAST2, TIMELESS, BTBD2, MTA1, ZBTB17, OPRM1, TOX, CDH16, ZP2, STRAP, HIF1A, CCDC85B, KCNH4, CCP110, RAD54L, KDM1A, SLCO5A1, NMUR1, RNF220, EPN1, LOC400084, FGF23, LOC100506168, CDK12, KLHL1,
SLC2A4RG, BMP4, RNH1, SNX19, CPSF1, CYP2A7P1, POLR2I, GATA2, FABP2, CEMIP2, STAU2, TAF5, IFNA6, RUNX3, RPS10, GRM1, HACD3, GPRIN2, CYP2U1, LBR, SENP3, HNRNPA1, MARCHF3, KANK3, TPSB2,
SCN11A, RPS18, TMEM109, FOLH1B, RPL34, NKX6-1, FILIP1L, NAT8B, ZNF696, FSCN3, CNGB1, RBM17, CD44, TNK2, BUB1, PCNX1, GRM8, PREB, RPS15A, MDC1, CAMK2G, PKIG, RBM34, ABCB4, SAXO6,
TPSAB1, H2AC15, CLCNKB, HADH, IGF1R, STRN, PRUNE1, SHARPIN, PDE6A, OR2H2, ASXL1, PTK2, HOXB6, H2BC15, TUBGCP5, ADCYAP1R1, RPP30, SMARCD1, RPS29, KCNAB3, LTB4R, HARS1, LOC441601, PPIP5K1, CLCN5,
TRBV10-2, SDHB, PECAM1, INCENP, CENPN, TCL6, HGFAC, MPL, FXR2, PDCD1LG2, FPGS, ATXN7L1, KIAA1654, TBC1D2B, SH3GLB1, ILRUN, ZNF639, EZH2, RPIA, CLIC4, RREB1, DDX43, GABARAPL3, ASCL3, SLC25A37,
CGGBP1, TTLL5, LRRC19, TMEM212, DKFZP586I1420, CDK13, BCL2L1, CCT6B, DIRAS2, AMELY, SS18L1, SDK2, HMG20B, RPL27, SOX14, KAT7, SCCPDH, RPL9, ARFIP2, HLA-DRB4, APBB3, PAX5, APBB1, ILK, LSM5
